Daptomycin_A-427
Homo sapiens, Harmonizome dataset Tahoe Therapeutics Tahoe 100M Perturbation Atlas

Daptomycin perturbation in A-427 cell line (Tahoe Therapeutics)

Set type: drug perturbation
Association: gene-drug perturbation associations by differential expression of gene following drug perturbation
Measurement: gene expression by RNA-seq

Increased expression (100):
- SERPINB2 (serpin family B member 2)
- UAP1 (UDP-N-acetylglucosamine pyrophosphorylase 1)
- DST (dystonin)
- DPYD (dihydropyrimidine dehydrogenase)
- ANXA1 (annexin A1)
- AREG (amphiregulin)
- TXNRD1 (thioredoxin reductase 1)
- ALDH1A1 (aldehyde dehydrogenase 1 family member A1)
- SEMA3C (semaphorin 3C)
- CLDN1 (claudin 1)
- NPM1 (nucleophosmin 1)
- TFPI (tissue factor pathway inhibitor)
- EEF2 (eukaryotic translation elongation factor 2)
- SMURF2 (SMAD specific E3 ubiquitin protein ligase 2)
- CCN2 (cellular communication network factor 2)
- SLC38A2 (solute carrier family 38 member 2)
- NLGN1 (neuroligin 1)
- PLK2 (polo like kinase 2)
- SRRM2 (serine/arginine repetitive matrix 2)
- OLR1 (oxidized low density lipoprotein receptor 1)
- MARCHF4 (membrane associated ring-CH-type finger 4)
- RASAL2 (RAS protein activator like 2)
- ERBB4 (erb-b2 receptor tyrosine kinase 4)
- EDN1 (endothelin 1)
- BIRC3 (baculoviral IAP repeat containing 3)
- SEMA3A (semaphorin 3A)
- CSNK1A1 (casein kinase 1 alpha 1)
- CRIM1 (cysteine rich transmembrane BMP regulator 1)
- DTNA (dystrobrevin alpha)
- CALD1 (caldesmon 1)
- EZR (ezrin)
- TRIO (trio Rho guanine nucleotide exchange factor)
- STARD4 (StAR related lipid transfer domain containing 4)
- YBX3 (Y-box binding protein 3)
- CELF2 (CUGBP Elav-like family member 2)
- NFAT5 (nuclear factor of activated T cells 5)
- DCBLD2 (discoidin, CUB and LCCL domain containing 2)
- TEAD1 (TEA domain transcription factor 1)
- HIVEP2 (HIVEP zinc finger 2)
- SAMD4A (sterile alpha motif domain containing 4A)
- EGLN1 (egl-9 family hypoxia inducible factor 1)
- EGFR (epidermal growth factor receptor)
- PCDH7 (protocadherin 7)
- SPTBN1 (spectrin beta, non-erythrocytic 1)
- MKI67 (marker of proliferation Ki-67)
- KPNA4 (karyopherin subunit alpha 4)
- TPM3 (tropomyosin 3)
- BNIP3L (BCL2 interacting protein 3 like)
- CARD16 (caspase recruitment domain family member 16)
- RTN4 (reticulon 4)
- CCNL1 (cyclin L1)
- UBC (ubiquitin C)
- MACF1 (microtubule actin crosslinking factor 1)
- BIRC2 (baculoviral IAP repeat containing 2)
- TMCC1 (transmembrane and coiled-coil domain family 1)
- PRR16 (proline rich 16)
- SPAG9 (sperm associated antigen 9)
- SNCA (synuclein alpha)
- HSPA8 (heat shock protein family A (Hsp70) member 8)
- AKAP12 (A-kinase anchoring protein 12)
- TM4SF1 (transmembrane 4 L six family member 1)
- ERBIN (erbb2 interacting protein)
- SBF2 (SET binding factor 2)
- RPL3 (ribosomal protein L3)
- SPIRE1 (spire type actin nucleation factor 1)
- KLC1 (kinesin light chain 1)
- SLCO1B3 (solute carrier organic anion transporter family member 1B3)
- NEGR1 (neuronal growth regulator 1)
- ZSWIM6 (zinc finger SWIM-type containing 6)
- ACTG1 (actin gamma 1)
- DDX5 (DEAD-box helicase 5)
- MGAT4C (MGAT4 family member C)
- SMG1 (SMG1 nonsense mediated mRNA decay associated PI3K related kinase)
- KIF5B (kinesin family member 5B)
- TOP2A (DNA topoisomerase II alpha)
- EIF3A (eukaryotic translation initiation factor 3 subunit A)
- OSBPL8 (oxysterol binding protein like 8)
- EIF4G1 (eukaryotic translation initiation factor 4 gamma 1)
- EXT1 (exostosin glycosyltransferase 1)
- DSPP (dentin sialophosphoprotein)
- IGF2BP2 (insulin like growth factor 2 mRNA binding protein 2)
- EEF1A1 (eukaryotic translation elongation factor 1 alpha 1)
- HUWE1 (HECT, UBA and WWE domain containing E3 ubiquitin protein ligase 1)
- CCSER1 (coiled-coil serine rich protein 1)
- LMO7 (LIM domain 7)
- ITSN1 (intersectin 1)
- CEP192 (centrosomal protein 192)
- HNRNPA1 (heterogeneous nuclear ribonucleoprotein A1)
- PPFIBP1 (PPFIB scaffold protein 1)
- DLC1 (DLC1 Rho GTPase activating protein)
- SLC2A3 (solute carrier family 2 member 3)
- XPOT (exportin for tRNA)
- ZNF804A (zinc finger protein 804A)
- RERE (arginine-glutamic acid dipeptide repeats)
- KIF1B (kinesin family member 1B)
- MYPN (myopalladin)
- HDGF (heparin binding growth factor)
- FMNL2 (formin like 2)
- MAP1B (microtubule associated protein 1B)
- EXOC6B (exocyst complex component 6B)

Decreased expression (100):
TMSB10 GAPDH SCD TAS2R14 RPL35A RPLP1 NHSL1 LDHA HMGA1 EGR1 ATP5F1B TUBA1B HMGA2 FTL IFIH1 ERO1A YAP1 TUBB RRM2 ROBO2 KRR1 RAB7A RPS21 PGK1 EDARADD
TBL1XR1 CDH12 RPS20 PTMA RPS24 GNB1 TUBB4B EHBP1 LOC112694756 PHLDA1 HMGB1 ZNF638 ADIPOR2 HNRNPA2B1 RAD51B HSPD1 CDK17 USP34 MMP12 INTS6 RPS29 LRPPRC RPS23 RPLP0 VDAC1
HSPA5 RPL7 MED13 HNRNPD TNFRSF10B RPL34 RPS8 SMYD3 ATP5F1E SQSTM1 RPL26 WWOX ARID2 RAD21 PEG10 RPS19 RPL36 ARID1B LOC102724023 RTN3 GCG ZNF217 VCL PPP2CA VTI1A
KHDRBS1 HNRNPK HELLS CNRIP1 SMARCC1 DEK KLHL24 PITPNC1 ETV6 IMMP2L RPS16 TMEM41B DDIT3 TPT1 POU2F1 ZMYM2 KDM4C NEBL FGF20 RPL9 YBX1 FAF2 TMEM123 RPS13 H3-3B
